Organism: Mus musculus (genes given as human orthologs)
Source: Harmonizome dataset GEO Signatures of Differentially Expressed Genes for Gene Perturbations
Set type: gene perturbation
Association: gene-gene associations by differential expression of gene A following perturbation of gene B
Measurement: gene expression by microarray

Increased expression (275):
ERICH6, CCDC172, DDX6, SERPINF1, IFFO2, CYP11B2, EPS8L2, TMC5, NR2F1, IQCF5, PTPRU, ECM1, GPR161, KCNT2, ADAMTS20, ZKSCAN3, FAM47A, TRAPPC4, SPATA7, NCEH1, TPH2, CD248, COL8A1, ZNF248, STX18,
ZNF503, SEMA3A, ATP5F1C, NGLY1, CDH11, SLC7A9, AMBP, WNT2, ZFHX4, HLA-A, PGBD5, GNG11, CTSK, MIA2, RANGRF, RPL15, DCN, LOX, DYNC1LI1, TMEM150A, POLE3, XTBD1, DAGLA, TNFRSF11B, GRPEL1,
SLC23A3, SRPX2, SPATA4, SUN3, ARV1, CCL13, ERICH3, PALM2AKAP2, BUB1, RHOJ, EREG, CAV1, MIER1, MYLIP, SKIC8, GLRA2, ATP1A4, IFIT3, MYF5, UGT2B17, INSM2, PRRX1, CR2, MAP2K3, SIN3B,
FBXO43, ADAM32, CRH, ZNF260, SPATA21, TPO, GABRR2, DKK2, DPT, CCK, PRSS23, PLA2G4A, CD44, FAM47E, FAM149A, STARD3, CD3E, CACNA1G, COL6A3, CYP2C9, MAB21L1, SNX31, GPR6, NKX3-1, OLAH,
SIRT5, COX4I1, KRT84, THBS2, NNMT, RPL26, HAS2, CCT8L2, HOGA1, ZNF25, RHEB, TPM3, KRTAP15-1, ENPP6, SNRNP27, ASB9, TFAP2E, HOXB3, DISP1, CD244, CNR2, TGM6, CLIC3, GAS2L2, COMMD2,
HOXB6, IL33R, BGN, TNFAIP1, GPR149, LTBP2, ZFHX2, AXDND1, MGAM, SLC35D3, MTCH2, FOXS1, TNNI2, SPTB, LHFPL3, TWIST2, FGF7, RRAD, CIAO2B, THAP4, ITGB1BP2, COPZ2, FOXC2, OR11H4, SMG7,
AREG, KRTAP3-3, LZTS2, LYZ, RPS18, TMEM258, C1QTNF3, LY86, GLIPR1L2, LYZL4, TM4SF1, DNAH6, NCMAP, AHRR, GPR171, ABCA7, BCL6B, F9, EHD4, MAST3, HINT2, HOXC8, GNPDA2, OLA1, MLKL,
ALCAM, ORAI2, LAT2, FGF2, ITPA, NLRP6, POSTN, PITPNM3, ZNF878, GRM3, IL6, RIIAD1, MATN2, SERPINA5, ALAD, RBMS3, PLGRKT, CCL17, HOXC4, MMP3, IGSF10, LILRB3, COL1A2, TGFB3, PSMD8,
TLL1, DLGAP4, DPPA5, TFPI2, MRPL27, CRTC2, PKP1, TNR, TNC, ANKRD1, PDZD9, CD300LB, PPIA, GREM1, TSFM, S1PR3, DDI1, HSDL1, RC3H2, MPP4, TIAM2, PRDM6, GREM2, FUT1, BPIFA2,
FLACC1, DOLPP1, IL15, GTF3A, ZBED5, MGP, ITPRIPL2, ASB2, TIMD4, FBLN2, ACTG2, MCUB, PROM1, PABPC5, NARF, CYP4A22, COL6A1, TRPM6, ADGRB3, CAVIN2, FAM3B, IL4R, SAG, GYS2, PCDHGC4,
SLC30A6, KLHL14, MTMR3, KCNJ8, REV3L, VPS37D, THSD7A, SERPINB2, FGL2, ARSJ, SLC35E1, LPIN3, CHCHD4, S100A4, GPR176, TRPM8, STARD4, ATP10B, CMTM2, TAF15, SCN1A, FST, CTHRC1, SLC41A2, NXF3

Decreased expression (199):
FERD3L DDX60 AGR3 IZUMO3 LOC100129361 LONRF1 BOD1 TRAF6 SH3TC1 NCR1 ESCO1 KCTD17 PCP4 KCNK13 EN1 MALT1 PLET1 TRAPPC2L ELOVL4 SEC16B ADCY4 DNAJB11 GPR15 SNX33 H4C12
ATAD1 ARL5A ARG1 TIMM21 DRC8 CSNK1G1 SLC7A13 SIX6 CSTF3 POLR3H RHBDD2 ECT2 TBC1D7 GPR31 LRRC38 TGM1 TOR1AIP1 CCDC54 BNIP3 SLC35B4 H2AZ1 IGSF21 CHCHD2 CST9L TRAM1
EP400 SUMO1 MRPS23 CDC14A DYSF JADE2 NKTR SNAI1 CHRM3 TCF7L1 ZFAND2B AADAC ALDH9A1 ADGRB1 BRK1 CLEC12B NPNT TMEM198 SERPINF2 ARTN ZNF729 ODAD1 S1PR5 TRUB1 ORMDL2
NOTCH3 TMEM209 FEZ2 TMEM232 MYOG FBXL20 GPX2 GK2 KCNIP4 LZIC TLR8 BRDT LAMB3 GORASP1 GPR4 HELLS DPY30 DDX4 TNFRSF17 POLG ERBB4 PEX11G PTPRA PLIN3 RPRML
TMEFF1 SEPTIN1 PDCL SPCS3 DQX1 KCND3 PRRC2A TSPAN4 LIPC SNAPC1 EIF3H DEUP1 REEP3 AGMO GUCY1B1 GPRC6A BICC1 ZW10 VRTN IER3IP1 TLN1 DOCK6 ABHD16B FNDC3B CCDC110
PIP4P2 EFCAB6 MS4A13 OCEL1 RGS9BP PROB1 IL27RA RBM42 MEI4 ATF7IP2 KCNC2 MRAS FAM171A1 KHDC4 HOXC9 MED11 ALG6 TIMM8B AEBP2 ALKBH1 LRRC3 APOD C1QTNF9B ZMIZ1 PRDM9
MRPS22 UQCR10 FREM1 TEKT4 COBL IRF3 OBP2B EPHA6 TRMT61A GPR152 ACTL6A SDHAF1 ESYT3 COX7A2 RAD18 SIX5 TNRC6A SMCO2 SPATA25 ARHGAP10 ASPRV1 NOXRED1 TMEM225 CHP2 KLK11
NR3C2 TCHHL1 CD163 CCDC159 C8G YES1 MORF4L1 TRO NDRG4 STRN3 SEMA6B MAN2A2 PPP1R14B LRRC36 SLC18A3 ANKRD31 TMEM81 MEOX1 WNT6 CYP4F8 DGKI ADAMTS15 LUZP2 DNAAF6

Gene set: KLF5_KO_GDS3509_553_mouse_ES cells
Study: GDS3509
Link: http://www.ncbi.nlm.nih.gov/geo/query/acc.cgi?acc=GDS3509
